BRD-K21672174_Ro 28-1675 ?_DV90_6.0_h_160.0_um
Homo sapiens, Harmonizome dataset LINCS L1000 CMAP Signatures of Differentially Expressed Genes for Small Molecules

Set type: small molecule perturbation
Association: gene-small molecule associations by differential expression of gene following small molecule perturbation
Measurement: gene expression by L1000 assay

Increased expression (60):
- CXCL8 (C-X-C motif chemokine ligand 8)
- PDGFRL (platelet derived growth factor receptor like)
- TXNIP (thioredoxin interacting protein)
- ANXA3 (annexin A3)
- GEM (GTP binding protein overexpressed in skeletal muscle)
- MAP1LC3B (microtubule associated protein 1 light chain 3 beta)
- MGP (matrix Gla protein)
- CADM1 (cell adhesion molecule 1)
- ZFP36 (ZFP36 zinc finger CCCH-type)
- COL1A2 (collagen type I alpha 2 chain)
- RND3 (Rho family GTPase 3)
- THBS1 (thrombospondin 1)
- BTG1 (BTG anti-proliferation factor 1)
- FHL2 (four and a half LIM domains 2)
- CD9 (CD9 molecule)
- CLGN (calmegin)
- PAPSS2 (3'-phosphoadenosine 5'-phosphosulfate synthase 2)
- WSB1 (WD repeat and SOCS box containing 1)
- G0S2 (G0/G1 switch 2)
- MAFF (MAF bZIP transcription factor F)
- GLRX (glutaredoxin)
- PLOD2 (procollagen-lysine,2-oxoglutarate 5-dioxygenase 2)
- EIF5 (eukaryotic translation initiation factor 5)
- DDIT3 (DNA damage inducible transcript 3)
- MMP1 (matrix metallopeptidase 1)
- WASHC4 (WASH complex subunit 4)
- JUN (Jun proto-oncogene, AP-1 transcription factor subunit)
- CDH11 (cadherin 11)
- HOXB6 (homeobox B6)
- TPBG (trophoblast glycoprotein)
- DDIT4 (DNA damage inducible transcript 4)
- BHLHE41 (basic helix-loop-helix family member e41)
- GSAP (gamma-secretase activating protein)
- TIPARP (TCDD inducible poly(ADP-ribose) polymerase)
- LPL (lipoprotein lipase)
- ARMCX1 (armadillo repeat containing X-linked 1)
- ARHGEF2 (Rho/Rac guanine nucleotide exchange factor 2)
- TGFBR3 (transforming growth factor beta receptor 3)
- MEIS2 (Meis homeobox 2)
- NFIL3 (nuclear factor, interleukin 3 regulated)
- HOXB2 (homeobox B2)
- IGF2BP3 (insulin like growth factor 2 mRNA binding protein 3)
- EGR1 (early growth response 1)
- NR4A1 (nuclear receptor subfamily 4 group A member 1)
- NIBAN1 (niban apoptosis regulator 1)
- CCN1 (cellular communication network factor 1)
- QPCT (glutaminyl-peptide cyclotransferase)
- COL3A1 (collagen type III alpha 1 chain)
- TSC22D3 (TSC22 domain family member 3)
- HLA-B (major histocompatibility complex, class I, B)
- PXDN (peroxidasin)
- TLK2 (tousled like kinase 2)
- PER1 (period circadian regulator 1)
- PEG3 (paternally expressed 3)
- ATF3 (activating transcription factor 3)
- NUPR1 (nuclear protein 1, transcriptional regulator)
- PNRC1 (proline rich nuclear receptor coactivator 1)
- TSC22D1 (TSC22 domain family member 1)
- HCAR3 (hydroxycarboxylic acid receptor 3)
- 1060P11.3

Decreased expression (33):
B3GNT1, CDC25A, CHCHD7, DEFB1, DUSP7, ERBB2, FABP1, FASTKD5, GRB7, ITGA4, MAGEA3, MAGEA6, MARCKS, MARCKSL1, MXRA7, NAAA, NT5DC2, PGAP3, PI3, PLK1, POLR2L, PRKCA, PTGDS, RPA1, RRP8,
RUNX3, SCO2, SERPINA1, SLC39A8, SLC5A6, STK25, TFRC, TMEM109
